LJP007 HA1E 24H-HG-9-91-01-10
Homo sapiens, Enrichr library LINCS L1000 Chem Pert

Set type: genes differentially expressed after treatment with a drug or compound
Resource: https://clue.io/

Up-regulated or higher (124):
ACACB, ADAMTS5, ADGRG2, ADH1B, AKR1C1, AKR1C2, AKR1C3, AKR7A2, ANXA4, ATF3, ATP1A1, ATP9A, BAD, BBLN, BCL6, BEX3, BHLHE41, BMP7, BST2, C14orf132, C1R, C1S, CAMK2N1, CAPG, CBX6,
CCNE2, CD36, CD47, CD9, CDKN1A, CDKN1C, CEBPD, CHAC1, CHRDL1, CLU, COLEC12, CTSK, CXADR, CYP4B1, DDIT4, DNAJC12, EIF4G3, EYA1, FABP4, FAM111A, FANCL, FBLN1, FCGBP, FHL1, FLRT3,
GAREM1, GAS1, GATA3, GPD1L, GPER1, GPNMB, GPX3, HOXA5, ICMT, ID4, IGFBP2, KCNJ2, KLF5, KRT13, KRT5, LDOC1, LOC100505650, LYPD1, MAN1C1, MINDY1, MLLT11, MSRA, MTSS1, MXRA5, NCK2,
NFIL3, NR4A2, NRCAM, P4HTM, PAX2, PAX8, PBX1, PCP4, PFKM, PHGDH, PPL, PRKAR2B, PTGS1, PTN, RBBP8, REEP1, RETREG1, RGS2, S100A11, SALL2, SCPEP1, SERPING1, SFN, SH3BP5, SIK1,
SLC38A1, SLC3A1, SLIT2, SOX4, SPINT2, SPRY1, SULF1, SULT1C2, SVIL, SYNE2, TBC1D8, TM7SF2, TMEM106C, TNFSF10, TRPA1, TSC22D1, TSPAN1, TXNIP, UBR7, UCP2, WDTC1, WFDC2, XIST, ZNF331

Down-regulated or lower (114):
- AK4 (adenylate kinase 4)
- APOA2 (apolipoprotein A2)
- AZGP1 (alpha-2-glycoprotein 1, zinc-binding)
- BHLHE40 (basic helix-loop-helix family member e40)
- BIRC5 (baculoviral IAP repeat containing 5)
- BNIP3 (BCL2 interacting protein 3)
- BPHL (biphenyl hydrolase like)
- CCL19 (C-C motif chemokine ligand 19)
- CCNA2 (cyclin A2)
- CCNB2 (cyclin B2)
- CD24 (CD24 molecule)
- CDC20 (cell division cycle 20)
- CDC42EP3 (CDC42 effector protein 3)
- COL1A1 (collagen type I alpha 1 chain)
- COL5A1 (collagen type V alpha 1 chain)
- COL6A1 (collagen type VI alpha 1 chain)
- CXCL8 (C-X-C motif chemokine ligand 8)
- DACT1 (dishevelled binding antagonist of beta catenin 1)
- DDX3Y (DEAD-box helicase 3 Y-linked)
- DPYSL3 (dihydropyrimidinase like 3)
- EIF4G1 (eukaryotic translation initiation factor 4 gamma 1)
- EN1 (engrailed homeobox 1)
- ENC1 (ectodermal-neural cortex 1)
- ENG (endoglin)
- EPHB2 (EPH receptor B2)
- EREG (epiregulin)
- ETS1 (ETS proto-oncogene 1, transcription factor)
- F3 (coagulation factor III, tissue factor)
- FASN (fatty acid synthase)
- FERMT2 (FERM domain containing kindlin 2)
- FGG (fibrinogen gamma chain)
- FKBP11 (FKBP prolyl isomerase 11)
- FN1 (fibronectin 1)
- FOSL1 (FOS like 1, AP-1 transcription factor subunit)
- FSCN1 (fascin actin-bundling protein 1)
- FTSJ1 (FtsJ RNA 2'-O-methyltransferase 1)
- GADD45B (growth arrest and DNA damage inducible beta)
- GCLM (glutamate-cysteine ligase modifier subunit)
- GGH (gamma-glutamyl hydrolase)
- GLIPR1 (GLI pathogenesis related 1)
- GRB10 (growth factor receptor bound protein 10)
- GREB1 (growth regulating estrogen receptor binding 1)
- GZMK (granzyme K)
- HAPLN1 (hyaluronan and proteoglycan link protein 1)
- HMGB2 (high mobility group box 2)
- HMGCS1 (3-hydroxy-3-methylglutaryl-CoA synthase 1)
- HMGCS2 (3-hydroxy-3-methylglutaryl-CoA synthase 2)
- HSD11B1 (hydroxysteroid 11-beta dehydrogenase 1)
- HSPA13 (heat shock protein family A (Hsp70) member 13)
- IER3 (immediate early response 3)
- IGFBP3 (insulin like growth factor binding protein 3)
- IGHM (immunoglobulin heavy constant mu)
- IGKV1-5 (immunoglobulin kappa variable 1-5)
- IGL (immunoglobulin lambda locus)
- IL1RAP (interleukin 1 receptor accessory protein)
- IL7R (interleukin 7 receptor)
- INHBA (inhibin subunit beta A)
- INSIG1 (insulin induced gene 1)
- ITGA5 (integrin subunit alpha 5)
- KIF20A (kinesin family member 20A)
- KRT23 (keratin 23)
- L1TD1 (LINE1 type transposase domain containing 1)
- LBR (lamin B receptor)
- LDLR (low density lipoprotein receptor)
- LEF1 (lymphoid enhancer binding factor 1)
- LOX (lysyl oxidase)
- MAGEA12 (MAGE family member A12)
- MAGEA3 (MAGE family member A3)
- MARCKS (myristoylated alanine rich protein kinase C substrate)
- MICAL2 (microtubule associated monooxygenase, calponin and LIM domain containing 2)
- MOK (MOK protein kinase)
- MS4A1 (membrane spanning 4-domains A1)
- MYBL1 (MYB proto-oncogene like 1)
- MYC (MYC proto-oncogene, bHLH transcription factor)
- NAV3 (neuron navigator 3)
- NRN1 (neuritin 1)
- NT5E (5'-nucleotidase ecto)
- OXSR1 (oxidative stress responsive kinase 1)
- PAK1IP1 (PAK1 interacting protein 1)
- PDGFC (platelet derived growth factor C)
- PHLDA1 (pleckstrin homology like domain family A member 1)
- PHLDA2 (pleckstrin homology like domain family A member 2)
- PLK1 (polo like kinase 1)
- PLOD2 (procollagen-lysine,2-oxoglutarate 5-dioxygenase 2)
- PPP2R3C (protein phosphatase 2 regulatory subunit B''gamma)
- PRSS23 (serine protease 23)
- RCAN1 (regulator of calcineurin 1)
- RPS4Y1 (ribosomal protein S4 Y-linked 1)
- SERPINA3 (serpin family A member 3)
- SERPINB2 (serpin family B member 2)
- SERPINE1 (serpin family E member 1)
- SHC1 (SHC adaptor protein 1)
- SLC2A1 (solute carrier family 2 member 1)
- SMS (spermine synthase)
- SNAI2 (snail family transcriptional repressor 2)
- SPHK1 (sphingosine kinase 1)
- STK17A (serine/threonine kinase 17a)
- TAF1D (TATA-box binding protein associated factor, RNA polymerase I subunit D)
- TCF4 (transcription factor 4)
- TFPI (tissue factor pathway inhibitor)
- THBS1 (thrombospondin 1)
- TM4SF1 (transmembrane 4 L six family member 1)
- TPM1 (tropomyosin 1)
- TPX2 (TPX2 microtubule nucleation factor)
- TRBC1 (T cell receptor beta constant 1)
- TSPAN5 (tetraspanin 5)
- TUBB2A (tubulin beta 2A class IIa)
- UAP1 (UDP-N-acetylglucosamine pyrophosphorylase 1)
- UBE2C (ubiquitin conjugating enzyme E2 C)
- UPP1 (uridine phosphorylase 1)
- VCAN (versican)
- VEGFA (vascular endothelial growth factor A)
- XBP1 (X-box binding protein 1)
- ZIC1 (Zic family zinc finger 1)
